Organism: Homo sapiens
Source: Enrichr library LINCS L1000 Chem Pert Consensus Sigs
Set type: genes differentially expressed after treatment with a drug or compound
Resource: https://maayanlab.cloud/sigcom-lincs/#/Download

Up-regulated or higher (248):
ABCA3, ACADVL, ACTN4, AGRN, AHNAK, ALCAM, ALDOA, AMMECR1, ANKRD49, AP1G2, AP1M2, APMAP, APOL1, ARAF, ARAP1, ARID1A, ARMCX2, ARMCX6, ARPC4, ASCL1, BANK1, BCL3, BDH1, BHLHE40, BIN1,
BIRC5, BRMS1, C1R, C2, C2CD2L, C3, CAPG, CBX5, CCL18, CCL19, CCL4, CCNF, CDC20, CDC25B, CEACAM6, CFB, CHI3L1, CLIP3, COG4, COL18A1, COL1A1, COL1A2, COL7A1, CORO1B, CPSF1,
CX3CL1, CXCL14, CXCL2, CXCL8, CYP1A2, CYTIP, DALRD3, DCLK1, DDAH2, DGKZ, DHRS3, DNM1, DSP, EFHD1, EIF4G1, ENC1, ENO2, ERBB2, ESR1, ESYT1, FADD, FAH, FBXO7, FCHO1, FLOT1,
FLOT2, FOSB, FOXM1, FOXO4, FTH1, GALNT6, GALNT7, GAS6, GBP2, GGA2, GLG1, GRIA2, GSDMB, HBB, HDAC6, HDGF, HECTD3, HMGA1, HMGB3, HOXB2, HOXB6, HSPB8, HUWE1, IGFBP2, IGFBP4,
IGFBP5, IGFBP6, INPPL1, ISYNA1, JUND, KAT5, KAZN, KCNJ15, KDM5D, KEAP1, KIF2C, KRT14, KRT17, KRT18, LAMP3, LASP1, LCN2, LEPR, LGALS8, LGR5, LHPP, LMNB1, LRP5, LRRC31, LRRC41,
LTBP3, LY75, MACROD1, MAN1C1, MAP3K4, MED24, MLPH, MMP9, MPRIP, MSRB2, MVP, MXRA5, MYLK, NBPF10, NDRG3, NDUFS8, NDUFV1, NMU, NNMT, NTRK2, NTS, NUCKS1, NUDCD3, NUMA1, OBSL1,
OTUB1, PARL, PAX8, PCBP4, PDZK1IP1, PEX6, PIP, PKN1, PKP4, PLAAT4, PLP2, PLTP, PLXNB2, PLXND1, POU2AF1, PPME1, PRKCSH, PRODH, PSMD3, PSRC1, PTGDS, PTP4A3, PTPN1, PTPN6, QPRT,
RAB13, RAB1B, RBM10, RBM15B, RBPJ, RCAN2, RELB, RGL2, RHOBTB3, RNASE1, RRBP1, S100A12, S100A6, S100A8, S100A9, SAMSN1, SCD5, SCGB1D2, SCGB2A2, SDC4, SEC24C, SELENBP1, SENP6, SF3A2, SF3B2,
SFTPA2, SFTPB, SIX2, SLC11A2, SLC2A6, SLC4A2, SLCO1B3, SPAG7, SPATA20, SPTAN1, SQSTM1, SRRM2, TAPBP, TBCB, TBCD, TCIRG1, TCN1, TENM4, TESK1, TFF1, TFF3, TGM2, TLN1, TMEM131L, TNC,
TNFSF10, TNS3, TP53BP2, TPBG, TRAF5, TRIM28, TSC2, TSC22D3, TSKU, TTF1, UCP2, USF2, USP11, USP47, VPS51, WDR13, WSB1, WT1, XBP1, ZC3H12A, ZNF318, ZNF672, ZYX

Down-regulated or lower (244):
HSPH1, ID3, GABARAPL2, UBE2G2, TMEM158, RBM3, FHL1, FAS, GDE1, FN1, CCNG2, WIF1, ETNK1, MDFIC, DSTN, KIF14, MAFB, CD36, PCLAF, CWH43, ZNF207, CNIH1, RAB1A, SMPDL3A, CSGALNACT2,
CAV1, EDN3, MRPL42, LEMD3, FZD6, NCK2, TIGAR, UGP2, DMAC2L, CYP51A1, ATP6V1G1, SPINK2, NT5C2, SPINK1, BET1, PNP, HMOX1, ACP1, HERPUD1, ISG15, IFRD1, FABP5, SATB2, GLUD2, FKBP14,
ZWILCH, TFDP1, PRDX2, RAB9A, AGPAT5, MRPL13, PDE8A, UGDH, TSC22D2, TSPAN6, IFI44, EMP1, TMEM50B, ADM, TOB1, SERPINA3, ZNF652, FKBP11, SEC23A, MYC, GADD45B, RXYLT1, GNS, CGRRF1, COX5A,
ME2, JPT1, TXN, UCHL3, TPRKB, SERINC5, EXO1, THBS1, SWAP70, WWTR1, IL1R2, IL1B, FBLN5, TGFBI, SCD, HOPX, DDIT4, ATG3, PDZD2, CCN2, PRSS3, BZW2, MIA, PBK, RUNDC3B,
PRKAR2B, AP1S2, CADM1, CENPU, AVPI1, SLC35E3, RIOK3, IDH3A, IFI44L, HACD3, RSL24D1, UBE2E3, STOM, OAT, SGPP1, BAG3, LEF1, NUDT11, CD55, INPP5F, CTH, SFRP1, GABRP, EIF5, LYPLA1,
RAP1B, CHMP5, GAS1, TRAM1, COL5A2, MX1, SH3YL1, PON2, PANK2, STEAP1, ELK3, TMEM123, DEF8, PLAU, SLC31A1, DNAJB1, CALD1, DLD, SNRK, ASNS, F2RL1, MERTK, HDGFL3, CFAP20, IFI6,
PTP4A1, POLR2K, AZIN1, SNX10, TM4SF1, USP1, KLF10, G0S2, NSG1, KCNK1, DPYSL2, BCAP29, PPP1R3C, RAPGEF2, C1QBP, CNN3, FABP7, GLRX3, POLR1D, OAS1, COMMD10, MBD2, CCNC, HIGD1A, MEF2A,
FABP4, SGCE, CKS2, DNAJB9, PHTF2, SLC25A32, MEIS2, GGH, ANXA5, PLA2G4A, PHLDA2, ISCA1, TMEM230, RBP4, UBE2N, XPO7, ETFA, PDE4B, SMAD4, HECA, PAWR, NDUFB6, SPTSSA, LMO2, COTL1,
ITGA6, ATAD2, SORBS1, SPARC, RFC3, QPCT, SRSF10, ABHD3, ELAVL1, YIPF5, TMED10, CTTN, CD58, PCMTD2, PHLDA1, SERPINB2, GTF2A2, PPP2R3C, UQCRC2, POSTN, DHRS2, RCN2, TMEM14B, PPM1B, ZBTB35,
IFI27, AKR1C2, DNTT, CD164, ACTR2, CHIC2, SNAP23, PRNP, SNAI2, FAM3C, ROBO1, EGR2, NRN1, MAP1LC3B, ALG5, GNAI1, RGS10, DMTF1, PELI1

Set: Phenacemide
